AC-02-SI74_0.01uM
Homo sapiens, Harmonizome dataset NIBR DRUG-seq U2OS MoA Box Gene Expression Profiles

Dose=0.01uM, N-(3,5-dichlorophenyl)guanidine, 5-HT3 Receptor agonist ligands targeting HTR3B, HTR3C, HTR3D, HTR3E (Novartis, 12253688)

Link: https://pubchem.ncbi.nlm.nih.gov/compound/12253688
Set type: drug perturbation
Association: gene-drug perturbation associations by differential expression of gene following drug perturbation
Measurement: gene expression by RNA-seq

Increased expression (4):
- MYL6 (myosin light chain 6)
- RANBP1 (RAN binding protein 1)
- RNF181 (ring finger protein 181)
- FAU (FAU ubiquitin like and ribosomal protein S30 fusion)

Decreased expression (1):
- KRT34 (keratin 34)
